Perturbed factor: Dnmt1 (DataSet_11_187)
Organism: Mus musculus
Source: KnockTF
Method: differential expression after knockdown or knockout of a transcription factor or cofactor; direction is not given

Most changed genes, in the source's order (500):
S100a6, Tex101, Tchh, Arsj, Asgr1, Tex19.1, Cthrc1, Zfp119b, Neurod6, Doc2a, Fgf16, Gsdmd, Adam34, Vmn1r46, 4930544G11Rik, Klk1b3, Icam1, Gk2, Tec, Hoxd1, 2410124H12Rik, BC147527, Ankrd7, 4930488B22Rik, Lelp1,
Serpinb1b, Cd24a, Spink5, 1700001D01Rik, Klra15, Prl3c1, 1810007D17Rik, Il6, Ppp1r14a, 6330549D23Rik, Gzmg, Gsx2, 8430431K14Rik, Svopl, Tex19.2, 4933430I17Rik, Rnf43, Tmem71, Mctp1, Serpina11, Scn4b, 4930525G20Rik, Msantd1, Coxfa4l3, Clec2g,
Tnmd, Chdh, Lmod2, 4930555B11Rik, Rex2, Adamts7, Vmn1r56, Aass, Rag1, Gm4787, Chst7, Lpcat4, Gxylt2, 1600023N17Rik, Kcna5, Nrg1, BB031773, Vtcn1, Ctsz, Trim75, Ikbke, Zfp958, Hsfy2, Cct6b, Zfp389,
Tmem202, D4Ertd617e, Rnft2, Tecta, Slc6a13, Sox2ot, 1700047M11Rik, 4930568G15Rik, Dkk2, Cryga, Atp1b4, Srpx, Lce1m, Slfn10, Spaca4, Krtap7-1, Cyp3a16, Rbx1, Agtr2, 4933430H16Rik, Mmp20, Exph5, Sh2d1a, Krtap4-25, Gm12359,
Nr0b2, Tac2, Dmrta1, Tektl1, Liat1, Rcvrn, Tcstv3, Sirt5, Mrgpra4, Apobr, Ppef2, Mst1, 4921531P14Rik, Myh8, Npl, Fgg, Ttc29, Hoxb7, Txk, Pdlim3, Gm11190, Gpx6, Pcolce2, Slfnlnc, Lax1,
Ltb, Cyp2d10, Prss35, Vmn1r51, Kif2b, Tmem239, Gm3716, Trim61, Slc30a8, Prl7d1, Cd177, 4930511A02Rik, Gimap3, Mrgprb1, Zfp820, Sycp2, Lpar3, G6pd2, Tex36, Tmem207, Mroh9, 4930594C11Rik, B130034C11Rik, Klra1, Speer8-ps1,
Ly6i, Ccdc158, Mmp1b, Sult6b1, 4833422C13Rik, Rpp25, Cbr3, Mansc1, Or4e2, B3gnt8, Cadps2, Il1rapl2, Gm5089, Rxfp1, Slc67a2, St6gal2, Ankrd23, Foxl2os, Stk32a, Ttc34, Pnliprp1, Fmo3, Adamts1, 2210409D07Rik, Matn1,
Fpr2, Bpifc, Kcnn2, Sycp3, Cmtm2a, Proc, Chst9, Krt20, Ahsg, Ctss, Elf5, Hoxc9, Gpc5, Rab20, Tff3, Cylc2, Kcnt2, Dnase2b, Psg18, Otor, Apoc1, 1110015O18Rik, Col26a1, 5530400C23Rik, 2410021H03Rik,
Oog4, Syce1, Ccdc25, Nlrp4b, Osbpl5, F11, Muc5b, Galnt5, Zfp599, Adh4, 5530401A14Rik, Il21r, Amn, Zfp735, Neu3, Thbd, 4933427E13Rik, Myf5, Cd27, 7630403G23Rik, Wnt16, Hesx1, Actrt1, Cga, Zfp760,
Slco1c1, Fbxw10, Grin2a, Pom121l12, Duxf4, Aldh1a1, Adrb3, Dnmt1, Mab21l1, Fga, Icam2, Filip1l, Pgm5, Mrgpra3, Smim15, Dusp6, Gm19395, Fgf10, Ggta1, Medag, 4931429P17Rik, 4930512B01Rik, Adam2, Fancd2os, Cartpt,
Pde9a, Akr1c12, 9130024F11Rik, Prrg3, Cox7b2, B130024G19Rik, Crabp1, Gm20556, Abcb11, Mroh2b, Pou2af1, Csn1s1, Dhtkd1, Tekt2, Ptpn22, Crisp3, Satl1, 2810454H06Rik, Batf2, Mup4, Dlx2, Rtp4, Znrf4, Vgll3, Vmn1r58,
4933402N03Rik, Ppp1r3b, Epn3, 4930440C22Rik, Trim12a, Cbln2, Mlip, Prickle2, Rhod, Lrrc4b, Ccr3, Itgb8, Ccdc13, Krtap13-21, Vmn1r15, Atoh8, Pof1b, 4932414N04Rik, Prss23, Samd7, 6530411M01Rik, Aldoart1, 4930481A15Rik, 4930455D15Rik, Xkr4,
Vwf, Aplnr, Lama1, Hey2, Klk1b16, Gbp6, Adh6a, Gm5124, Eid3, Wfikkn2, Defb19, Gm5129, 4930429F11Rik, Spaca7b, Vmn1r44, Cst8, Hdc, Hrh4, Pcdhb20, 9530002B09Rik, Adh1, Hspb3, Serpina1b, Mrgprg, 4931403G20Rik,
Capns2, Gm13483, Il12rb1, 4933438K21Rik, Crot, Gm16386, Fstl3, Trpd52l3, 8030442B05Rik, Klra12, Adh6-ps1, Slc25a54, Snx32, Mcpt-ps1, Slc22a22, Tnf, Tasl2, Cpa6, Zfpm2, Slfn8, Serpinb6c, Milr1, Meox2, Kif7, C1qtnf3,
2610008E11Rik, Slc47a1, Apobec1, Hp, Hsd3b1, 2810404M03Rik, Ramp3, Lhx8, Itgam, Vit, Fsd2, Cited4, Egr1, Kl, Tmem82, Bpifb3, Bmp6, Dydc1, Adam21, 9030612E09Rik, D730045A05Rik, Ankrd29, Or5d18, Acsm5, Tbx2,
Ccdc175, Lamb2, Or52a5, Slc35d3, Lipi, Pdia2, 4930412C18Rik, Zmynd12, Padi4, Gpx1, Ccdc17, Penk, Serpinb1a, Ly6g6d, Serpina6, Fezf2, Olfm2, AI847159, Tnfrsf25, Gm7444, Gm6277, Ctsw, Cdx1, Ptgis, Phex,
Ifitm3, Efhc2, Cygb, Clca2, Msln, Hoxd10, Ddi1, Morc1, Krtap5-4, 1700080N15Rik, Sele, Cyp26a1, Csrp3, Hsf2, Ccdc70, Ccdc146, B930059L03Rik, Lrrc37, Cep135, AI839979, Slc25a31, Tex22, Spem1, Pabpc5, Lrit1,
Rgs16, Gsdmc2, Vipr1, 1700011L22Rik, Ppy, Krt34, Rab32, Chst4, 4930579G18Rik, Spmip5, Acadl, A930003A15Rik, Cd33, Hbb-b2, Ccdc89, Apof, Gzme, Tinag, Slc12a4, Or10ad1c, Spint4, Omd, Serpina3i, Hpse2, Mical1,
Rrad, 4933408N05Rik, A530053G22Rik, Ucn, Glra2, Tm4sf20, Ttc23l, Ifi27l2a, Klrc3, Hmcn1, Krt76, Henmt1, Daw1, Adam19, Epha4, Gramd1c, Sost, Galnt13, Amph, Fxyd3, Gabra5, Mcpt4, 1810006J02Rik, Ddx43, Il25,
Slc16a6, Apol11b, Ankrd34b, Adcyap1, Prss46, S100a14, Eqtn, Ttc21a, Napepld, Garnl3, Cd46, Havcr2, Hoxc4, Ifnz, Pou4f3, Krtap22-2, Zfp2, Ak7, Clmb, Glis3, Rhbg, Mmp19, Pik3c2g, Ush1c, Krtap6-7
